# CPC012 SKB 24H-BRD-K41429297-10.0

Organism: Homo sapiens
Source: Enrichr library LINCS L1000 Chem Pert
Set type: genes differentially expressed after treatment with a drug or compound
Resource: https://clue.io/

Up-regulated or higher (61):
RFX1, ASB4, ASB6, PAN2, CDK10, RPA2, RHOV, FRMPD1, LDB3, REEP4, EPRS1, TMEM50A, NPEPL1, EIF4B, EDA2R, LILRB3, CRTC3, DDX60, CTTN, STAC, CRY2, HNRNPH2, AAK1, AVIL, ARHGEF3,
GGT1, WNT7A, VEGFA, ARHGEF12, HEXB, C6orf62, PRX, SPINK2, DNTTIP2, FRS3, GPRASP3, ZNF821, SQLE, ARMC6, RPA1, PODNL1, EPN2, AP2B1, FGFR2, TFAP2A, GTPBP8, ADCY9, ANK2, UTP14A, RREB1,
CEP135, TCP10L, BAHD1, WSB2, ESR1, ADAMTS8, TIMP3, HLF, SGF29, KCND3, AFF1

Down-regulated or lower (36):
KIFBP, DRD1, DPT, JADE2, KIAA0319L, ASPH, CCDC81, CIAO1, PDE4DIP, CDH6, ADGRE5, ARHGAP25, NPHS1, ARID1A, BLOC1S1, APLNR, DSN1, ECPAS, CD69, HESX1, CRB1, FBXO38, KHK, CIB2, FUBP1,
ABCC2, AMOT, AURKA, CAPRIN1, TESK1, CBFA2T2, SMG7-AS1, NPM1, NPHS2, NPM3, BLNK
